# Transcriptomic Lps-Induced Adrenal Inflammation GSE121051 1

Organism: Mus musculus
Source: Enrichr library RNAseq Automatic GEO Signatures Mouse
Set type: genes differentially expressed between conditions of a GEO RNA-seq study

Up-regulated or higher (250):
A730049H05Rik, Actb, Adamts4, Adar, Aftph, AI607873, Akap12, Akr1b7, Akr1b8, Apobec3, Apol9a, Apol9b, Arf4, Por, Arid5a, Arpc3, Ascc3, B2m, Bag3, Bcl2a1b, Bst2, Btg1, Ca13, Carhsp1, Casp4,
Ccdc25, Ccl2, Ccl4, Ccl5, Ccrl2, Cd14, Cd274, Cd40, Cdkn1a, Cdr2l, Cflar, Ch25h, Clic4, Cmpk2, Cnn3, Coq8b, Crem, Csf1, Csrnp1, Cxcl1, Cxcl10, Daxx, Dcp2, Ddx24, Ddx60,
Dtx3l, Eif1a, Eif2ak2, Eprs1, F830016B08Rik, Fas, Fgfr2, Fndc4, Gbp2, Gbp3, Gbp4, Gbp5, Gbp6, Gbp7, Gbp9, Gem, Glipr2, Gm12250, Gm15280, Gnb4, Got1, Gvin1, H2-K1, H2-Q6, H2-T22,
Helz2, Herc6, Hmga1, Hspb8, Icam1, Idi1, Ier3, Ifi203, Ifi204, Ifi206, Ifi208, Ifi209, Ifi211, Ifi213, Ifi35, Ifi44, Ifi47, Ifih1, Ifit1, Ifit2, Ifit3, Ifit3b, Ifitm3, Igtp, Iigp1,
Iigp1c, Il18bp, Il4ra, Inpp1, Irf1, Irf2, Irf7, Irgm1, Irgm2, Isg15, Isg20, Isy1, Lcn2, Lgals3bp, Lgals9, Litaf, Ly6m, Mitd1, Mlkl, Mmp13, Mndal, Mgat1, Mov10, Mrap, Mt1,
Mt2, Mx1, Mx2, Myd88, Nmi, N4bp1, Nampt, Net1, Nfil3, Nfkbia, Nfkbiz, Nlrc5, Nt5c3, Nup98, Oas1a, Oasl1, Oasl2, Odc1, Osmr, Pakap, Parp10, Parp12, Parp14, Parp9, Pde4b,
Pdlim5, Phf11b, Phf11d, Plac8, Pml, Pnp, Ppa1, Ppme1, Procr, Psmb10, Psmb8, Psmb9, Psme2, Ptp4a1, Ptpn2, Rdh10, Rgs4, Rhoc, Rigi, Rnd1, Rnf213, Robo4, RP24-560O24.2, Rsad2, Rtp4,
S1pr1, Samd9l, Samhd1, Sbno2, Scarb1, Sdc4, Serpina3n, Serpine1, Slc23a2, Slc25a22, Slc3a2, Slc7a2, Slfn2, Slfn5, Slfn8, Slfn9, Smim3, Snx10, Sod2, Xdh, Sp100, Sp110, Sp140, Sppl2a, Srgn,
Srsf7, Srxn1, St3gal1, Stat1, Stat2, Stat3, Steap4, Tap1, Tapbp, Tapbpl, Tead1, Tgm2, Tgtp1, Tgtp2, Tifa, Timp1, Tlr3, Tm4sf1, Tmed5, Tmem140, Tmem252, Tnfaip2, Tnfaip3, Tnfrsf1a, Tnfsf10,
Tnip1, Tor1aip2, Tor3a, Trafd1, Trex1, Trim25, Trim30a, Trim30d, Trp53inp1, Tubb2a, Tubb6, Uap1, Ube2l6, Ugdh, Upp1, Usp18, Usp25, Vcam1, Vmn1r-ps128, Vwa5a, Wdr43, Xaf1, Zbp1, Zc3hav1, Znfx1

Down-regulated or lower (250):
Shmt1 Smarcd2 Lpin1 Agfg2 R3hcc1 Adgrl4 Casp6 Txnip Chchd5 Samd10 Ralbp1 Coq8a Dlg3 Vamp5 Gcc2 2700049A03Rik Trappc2b Clcn3 Pcmtd2 Ica1 Efna1 Pmm1 Elmod3 Serinc5 Rasgrp3
Fads6 Dcaf4 Myo18a Cby1 B4gat1 Stard8 Fam13a Ttc5 Igfbp5 Rbbp9 Mxd4 Napepld Rere Emcn Neurl1b Pacsin3 Pigyl Dpp3 Crip2 Lims2 Gpihbp1 Fbxl20 Sspn CYHR1 Lyrm9
Slc27a3 Mob3b Klhl5 Rabep1 Ccdc28b Tmem204 Mbnl1 Sec14l1 Sema5b Shtn1 Elk3 Nckap5 Pdlim2 Mtfp1 Hmgb3 Nectin1 Gdf10 Ubxn2b Mta3 Per3 Gpd1 Cbx3 Mmrn2 Dnaaf10 Tbc1d17
Nek5 Gatd1 Lasp1 Rab7b Cdpf1 Trim35 Nr2f2 Cavin2 Scrn1 Arhgap18 Osbpl3 Chst2 Col1a2 Ccdc30 Klhdc8a Pik3c2b Adi1 Uqcc3 Get1 Alkbh7 Parp16 Slc25a19 Cxcr4 Nat8f4 Tmem106b
Pigh Slc30a2 Chst12 Paqr7 Nlgn3 Msh2 Ptprb Tnfrsf19 Lefty1 Greb1 Nfic Oard1 Slc37a2 Prss35 Nfib Nr1h4 Jade1 Nudt7 Ift46 RP23-328F3.4 Twf2 Nrp1 Shh Srd5a1 Wnt5a
Sorbs3 Fbxo21 Siva1 Phf21a Abhd6 Mcrip2 Tcta Sord Dynlt1b Gtf2i Smarcd1 Arvcf Egfl7 Etv1 Atosa AU021092 Prkar2b Hoxa7 Eef2k Nceh1 Mapk14 Vstm4 G0s2 Mfsd11 Rab3a
Agtr1a Ldaf1 Hmbs Slc35h1 Scd2 Vsir Kdr Plin3 Pdk2 Wnt4 Rufy1 Tfdp2 Tmem94 Ntpcr Gucy1a1 Rpa3 Gmnn Cfap410 Pomk Tef Gnpda1 Thap3 Cx3cr1 Npr3 Tek
Hip1 Lgalsl Fam53b Sphkap Boc Cbfa2t3 Fam168a Parp1 Rlig1 Hhex Cbx6 Msrb2 Trank1 Col1a1 Adora1 Gas1 Tubg1 Rtn4rl1 Sipa1 Fbxo25 Ebf1 Dbp Susd3 Pxmp4 Pcyox1
Hlf D7Ertd443e Tst 6430548M08Rik Cdk5rap2 Bace1 Bad Ankrd46 Klhl14 Agtr2 Sesn1 Eogt Fkbp10 Abr Kdsr Tada2a Sgsh Nkd1 Nherf2 Plekha7 Nfia Gm4631 Wwp1 Brd3 Abtb1
Rad50 Ss18l2 Coq9 Krabd3 Rmdn2 Art4 Tmem52 Jup Slc40a1 Tmem86a Tbc1d4 Zfyve21 H1f0 Rbpms2 Arid1b Dnajc28 Cd300lg Pdcd4 Ccdc160 Pbx3 Pank1 Dtd2 Add3 Faap100 Ank

Study: GSE121051
